Organism: Homo sapiens
Source: Harmonizome dataset Tahoe Therapeutics Tahoe 100M Perturbation Atlas
Set type: drug perturbation
Association: gene-drug perturbation associations by differential expression of gene following drug perturbation
Measurement: gene expression by RNA-seq

Increased expression (100):
- ITGA2 (integrin subunit alpha 2)
- LAMC2 (laminin subunit gamma 2)
- SAMD4A (sterile alpha motif domain containing 4A)
- KYNU (kynureninase)
- EGFR (epidermal growth factor receptor)
- INTS6 (integrator complex subunit 6)
- PHF3 (PHD finger protein 3)
- VCL (vinculin)
- DTNA (dystrobrevin alpha)
- NR3C1 (nuclear receptor subfamily 3 group C member 1)
- ROBO2 (roundabout guidance receptor 2)
- MACF1 (microtubule actin crosslinking factor 1)
- CD55 (CD55 molecule (Cromer blood group))
- HERC4 (HECT and RLD domain containing E3 ubiquitin protein ligase 4)
- BACE2 (beta-secretase 2)
- ERC2 (ELKS/RAB6-interacting/CAST family member 2)
- TM4SF1 (transmembrane 4 L six family member 1)
- MAST4 (microtubule associated serine/threonine kinase family member 4)
- SEMA3C (semaphorin 3C)
- IL1RN (interleukin 1 receptor antagonist)
- PTGS2 (prostaglandin-endoperoxide synthase 2)
- RND3 (Rho family GTPase 3)
- NAV2 (neuron navigator 2)
- NABP1 (nucleic acid binding protein 1)
- FNIP1 (folliculin interacting protein 1)
- EGR1 (early growth response 1)
- MT2A (metallothionein 2A)
- ARB2A (ARB2 cotranscriptional regulator A)
- LAMB3 (laminin subunit beta 3)
- BRIP1 (BRCA1 interacting DNA helicase 1)
- IMMP2L (inner mitochondrial membrane peptidase subunit 2)
- CDCP1 (CUB domain containing protein 1)
- CATSPERB (catsper channel auxiliary subunit beta)
- AKAP9 (A-kinase anchoring protein 9)
- TBC1D22A (TBC1 domain family member 22A)
- NFKB1 (nuclear factor kappa B subunit 1)
- UBAP2 (ubiquitin associated protein 2)
- DCBLD2 (discoidin, CUB and LCCL domain containing 2)
- OCLN (occludin)
- APBB2 (amyloid beta precursor protein binding family B member 2)
- ZSWIM6 (zinc finger SWIM-type containing 6)
- CLIP1 (CAP-Gly domain containing linker protein 1)
- CRIM1 (cysteine rich transmembrane BMP regulator 1)
- RICTOR (RPTOR independent companion of MTOR complex 2)
- SP100 (SP100 nuclear body protein)
- CD59 (CD59 molecule (CD59 blood group))
- DHX32 (DEAH-box helicase 32 (putative))
- SEPTIN10 (septin 10)
- MAPK8 (mitogen-activated protein kinase 8)
- LAMA4 (laminin subunit alpha 4)
- PICALM (phosphatidylinositol binding clathrin assembly protein)
- SOD2 (superoxide dismutase 2)
- CREBBP (CREB binding lysine acetyltransferase)
- GOLGA4 (golgin A4)
- PLAUR (plasminogen activator, urokinase receptor)
- PPP3CA (protein phosphatase 3 catalytic subunit alpha)
- CNKSR3 (CNKSR family member 3)
- PARP4 (poly(ADP-ribose) polymerase family member 4)
- CAMTA1 (calmodulin binding transcription activator 1)
- SMAD3 (SMAD family member 3)
- MACC1 (MET transcriptional regulator MACC1)
- ZMYM2 (zinc finger MYM-type containing 2)
- TNFAIP8 (TNF alpha induced protein 8)
- RBM47 (RNA binding motif protein 47)
- KRT18 (keratin 18)
- ARHGAP5 (Rho GTPase activating protein 5)
- SETD2 (SET domain containing 2, histone lysine methyltransferase)
- NKD1 (NKD inhibitor of Wnt signaling pathway 1)
- ZFR (zinc finger RNA binding protein)
- PFKFB3 (6-phosphofructo-2-kinase/fructose-2,6-biphosphatase 3)
- FRMD5 (FERM domain containing 5)
- PHLDB2 (pleckstrin homology like domain family B member 2)
- EEPD1 (endonuclease/exonuclease/phosphatase family domain containing 1)
- CYP3A5 (cytochrome P450 family 3 subfamily A member 5)
- CCSER1 (coiled-coil serine rich protein 1)
- WNK1 (WNK lysine deficient protein kinase 1)
- RSAD2 (radical S-adenosyl methionine domain containing 2)
- SMOC1 (SPARC related modular calcium binding 1)
- TYW1B (tRNA-yW synthesizing protein 1 homolog B)
- ELOF1 (elongation factor 1)
- MORC3 (MORC family CW-type zinc finger 3)
- ULK4 (unc-51 like kinase 4)
- FEM1C (fem-1 homolog C)
- PPARD (peroxisome proliferator activated receptor delta)
- GABARAPL2 (GABA type A receptor associated protein like 2)
- ANO6 (anoctamin 6)
- GULP1 (GULP PTB domain containing engulfment adaptor 1)
- HNRNPA2B1 (heterogeneous nuclear ribonucleoprotein A2/B1)
- SPIRE1 (spire type actin nucleation factor 1)
- AKAP13 (A-kinase anchoring protein 13)
- SH3KBP1 (SH3 domain containing kinase binding protein 1)
- ETV3 (ETS variant transcription factor 3)
- TSC22D1 (TSC22 domain family member 1)
- BRD2 (bromodomain containing 2)
- KCNH8 (potassium voltage-gated channel subfamily H member 8)
- PPARG (peroxisome proliferator activated receptor gamma)
- ARAP2 (ArfGAP with RhoGAP domain, ankyrin repeat and PH domain 2)
- WWOX (WW domain containing oxidoreductase)
- JMJD1C (jumonji domain containing 1C)
- OSBPL8 (oxysterol binding protein like 8)

Decreased expression (100):
ERO1A, FN1, GRB10, IGFBP3, MMAB, SLC7A2, GAPDH, PTMA, HSP90AA1, NDRG1, HSP90B1, ARID4B, GPCPD1, PITPNC1, PTPN12, HSPA5, MKLN1, NCOA3, RIOK3, EPS8, BTG1, LMO7, ESYT2, FAM13A, SCD,
POTEF, PDIA3, KMT2E, RPL23, ZMYND8, FAM107B, VIM, SRPK2, SREBF2, PCBP2, B2M, ATOSA, LRBA, BIRC6, PDE4D, TMSB10, FMN1, HMGCS1, PTK2, CALR, HELZ, LGALS3, TAOK3, FDPS, CD2AP,
RAB11FIP1, GPC6, PUM2, PABPC1, MYO6, KDM5B, SPARC, UBE2R2, ARHGAP35, SMURF1, TANC2, TPR, LMTK2, PLOD2, P4HA1, LMNA, TAX1BP1, TMEM41B, PRRC2C, WDR26, KDM3A, TCF7L2, RREB1, USP3, MYOF,
ATXN2, FOXO3, RPL35A, RCOR1, RBMS3, SERPINE2, CALD1, TOP1, BBX, S100A6, OSBPL10, TAOK1, WASF2, RPL37A, ZNF638, PPP2R2A, FBXL20, LIMCH1, SND1, USP15, YWHAZ, LGR4, ZNF207, RAB6A, CYP51A1

Gene set: 4EGI-1_NCI-H2122
4EGI-1 perturbation in NCI-H2122 cell line (Tahoe Therapeutics)
